Organism: Mus musculus
Source: Enrichr library RNAseq Automatic GEO Signatures Mouse
Set type: genes differentially expressed between conditions of a GEO RNA-seq study

Up-regulated or higher (250):
Aarsd1, Aatf, Abhd17c, Acly, Aimp2, Ak2, Aldh18a1, Anp32b, Apex1, Atad3a, Atic, Baz1a, Bcat1, Bok, Bola2, Btf3, Bzw2, C1qbp, Cad, Carm1, Cdca7l, Clns1a, Ctnnbl1, Dctpp1, Ddx1,
Ddx54, Denr, Dkc1, Dnajc2, Dnajc21, Dus4l, Ebna1bp2, Eef1b2, Eef1e1, Eif1ax, Eif2s2, Eif3b, Eif3c, Eif3g, Eif3i, Eif3j2, Eif4a1, Eif5, Eif5a, Elovl6, Eml4, Eprs1, Esf1, Etf1, Fam185a,
Fam199x, Farsb, Fbl, Fkbp1a, Fkbp3, Fkbp4, Foxn2, G3bp1, Gapdh, Gar1, Gars1, Gcat, Glrx3, Glrx5, Gm10076, Gm10163, Gm10275, Gm10288, Gm12918, Gm13456, Gm13461, Gm15500, GM20390, Gm7336, Gm7536,
Gm8186, Gm9385, Gm9797, Gnl3, Gtpbp4, Hint1, Hmga1, Hmga1b, Hnrnpa1, Hspa9, Hspd1, Iars1, Ifrd1, Ipo5, Ipo7, Isyna1, Kat2a, L2hgdh, Larp1, Llph, Lyar, Mars1, Mbtps2, Mfsd2a, Mif,
Mphosph10, Mrto4, mt-Nd3, Mta1, Mtdh, Mthfd1l, Mthfd2, Mycn, Naa10, Naa25, Nars1, Nhp2, Nifk, Nip7, Nkrf, Nme1, Noa1, Noc4l, Nol9, Nolc1, Nop10, Nop56, Nop58, Npm1, Nsun2,
Nt5dc2, Nucleolin, Nudcd2, Pa2g4, Pabpc1, Pabpc4, Pdap1, Pdcd2, Pebp1, Pfdn2, Pfdn4, Phgdh, Polr1b, Polr1f, Ppa1, Ppan, Ppat, Pprc1, Prps1, Psat1, Psma6, Psmd14, Psme3, Psmg4, Lars1,
Pus1, Pus3, Pwp1, Rack1, Rars1, Rbm17, Rcc2, Riox1, Rnmt, Rpl10-ps3, Rpl11, Rpl18, Rpl21, Rpl22, Rpl27, Rpl27-ps3, Rpl27a, Rpl28, Rpl31, Rpl31-ps8, Rpl35a, Rpl35rt, Rpl36, Rpl36a-ps2, Rpl36al,
Rpl39-ps1, Rpl4, Rpl5, Rpl6, Rpl7, Rpl7a, Rpl9, Rplp1, Rplp2, Rps10, Rps11, Rps12-ps3, Rps13, Rps15a-ps7, Rps16-ps2, Rps17, Rps19, Rps21, Rps23, Rps23-ps1, Rps25, Rps26, Rps27a, Rps29, Rps3,
Rps4x, Rps5, Rps6, Rps6-ps4, Rps7, Rps7-ps3, Rps8, Rpusd2, Rrp1b, Rrs1, Ruvbl2, Sdad1, Serbp1, Shmt2, Slc16a6, Sms, Snrpd2, Snrpe, Acat2, Srm, Ssrp1, Stk39, Suv39h2, Syncrip, Taf1d,
Tars1, Tcp1, Tex30, Thyn1, Timcc, Timm8a1, Tkt, Tmem167, Tmem70, Tomm70a, Trim27, Tsr1, Ttll4, Txnl4a, Usp36, Utp15, Vars1, Vrk1, Wdr12, Wdr3, Wdr36, Wdr43, Wdr89, Zbtb35, Zpr1

Down-regulated or lower (250):
2510009E07Rik, 4930431P19Rik, 5330438D12Rik, AA414768, Aak1, Abca3, Abca7, Abcd1, Abhd16a, Abhd18, Abtb1, AC149090.1, Acaa1a, Acox1, Acp2, Acvr1, Anapc2, Ankrd12, Ankrd35, Anxa4, Ap3m2, Arhgap24, Arhgef11, Arhgef28, Ate1,
Atg13, Atg9a, Atosa, Atp6ap1, Atp6v0a1, Atp6v0c, Atp6v0c-ps2, Atp6v0d1, Atxn1, Bambi, Baz2b, BC029214, Bcl2l1, Bdnf, C2cd2, Cacnb4, Camta2, Ccndbp1, Ccpg1, Cd99l2, Cdkn1b, Cdon, Cirsr, Clcn7, Clk1,
Coq8a, Cpeb4, Crebrf, Cry2, Cxcr4, Cyld, Cyp46a1, Dcaf5, Dennd1a, Dgkq, Dip2a, Dnaaf9, Dnajc18, Dnal1, Dstyk, Dyrk1b, Ece1, Enpp5, Evi5l, Fah, Fam13b, Fam13c, Fam161a, Fam193a, Fbrs,
Fbxl9, Fbxw9, Fry, Ghr, Glb1l, Gm10638, GM10722, Gm13722, Gm17131, Gm17132, GM21738, Gm37102, Gm42857, Gm42927, Gm43540, Gnas, Golga2, Gpatch2l, Grk4, Gyg1, H2ac18, H2ac19, H2bc23, H2bc4, H3c14,
H3c15, Haghl, Has3, Hbp1, Hexim1, Hpgd, Id4, Ift80, Igfbp5, Insc, Insig2, Ip6k1, Iqsec1, Iqsec2, Itfg1, Kansl1l, Kctd12, Kifap3, Klf11, Klhdc8b, Klhl26, Kmt2e, Lca5l, Ldlrad4, Lrrc46,
Lzts3, Maged1, Magee1, Map1lc3a, Map3k12, Map4k2, Mapkbp1, Mapre3, Marchf2, Mast4, Mbd5, Mef2a, Mfsd11, Mroh1, Psap, Mtm1, Mtmr12, Mtmr3, Mxd1, Mxd4, Myo6, Ncald, Ndfip1, Cnp, Nptn,
Nr1d2, Numb, Oaz2, Ogt, Osbpl2, Pam, Pcdhb22, Pcdhga12, Pcdhga4, Pcmtd1, Pcmtd2, Pcsk7, Pde4d, Pdp1, Per2, Per3, Pias3, Pink1, Pip4k2c, Pisd-ps1, Pja2, Pld3, Plekhm1, Plekho2, Pls3,
Podxl2, Ppp6r2, Pramel12, Prkacb, Pkd1, Prmt2, Ptpdc1, Ptpra, Pxmp4, Rab11b, Rab36, Rab43, Rab5b, Retreg2, Retreg3, Rmnd5a, Rnasek, Rnf103, Rnf167, Rnf215, Rom1, Rora, Rsrp1, Scarb2, Serinc1,
Serpine2, Sgpl1, Six1, Slc12a6, Slc22a15, Slc25a11, Slc27a1, Slc27a4, Slc49a4, Snx13, Snx32, Sort1, Spata2l, Add1, St3gal1, Tcta, Tctn1, Tef, Tmem184b, Tmem67, Tom1l2, Trafd1, Trappc9, Triqk, Trp53inp1,
Tspan2, Tspyl1, Ttll7, Tusc3, Twsg1, Ulk1, Urgcp, Usp27x, Vamp1, Vamp2, Vps35l, Vps9d1, Wbp2, Wdr6, Wnt9a, Xiap, Ypel3, Ypel5, Zbtb4, Zfand6, Zfp185, Zfp28, Zfp592, Zfyve1, Zmym3

Gene set: Mycn Usp7 Restore Chemosensitivity GSE162679 1
Study: GSE162679
